Organism: Homo sapiens
Source: Harmonizome dataset Tahoe Therapeutics Tahoe 100M Perturbation Atlas
Set type: drug perturbation
Association: gene-drug perturbation associations by differential expression of gene following drug perturbation
Measurement: gene expression by RNA-seq

Increased expression (100):
- GBE1 (1,4-alpha-glucan branching enzyme 1)
- NLGN1 (neuroligin 1)
- IMMP2L (inner mitochondrial membrane peptidase subunit 2)
- VIM (vimentin)
- AKAP12 (A-kinase anchoring protein 12)
- LSAMP (limbic system associated membrane protein)
- PFKFB4 (6-phosphofructo-2-kinase/fructose-2,6-biphosphatase 4)
- FHIT (fragile histidine triad diadenosine triphosphatase)
- RAD51B (RAD51 paralog B)
- NRG3 (neuregulin 3)
- SERPINA3 (serpin family A member 3)
- EHBP1 (EH domain binding protein 1)
- IGFBP3 (insulin like growth factor binding protein 3)
- SLC39A11 (solute carrier family 39 member 11)
- ANGPTL4 (angiopoietin like 4)
- LINGO2 (leucine rich repeat and Ig domain containing 2)
- RPS3 (ribosomal protein S3)
- PRELID2 (PRELI domain containing 2)
- KDM4C (lysine demethylase 4C)
- RPS6 (ribosomal protein S6)
- TANC2 (tetratricopeptide repeat, ankyrin repeat and coiled-coil containing 2)
- PPFIA1 (PPFI scaffold protein A1)
- AGAP1 (ArfGAP with GTPase domain, ankyrin repeat and PH domain 1)
- SEPTIN9 (septin 9)
- RPS12 (ribosomal protein S12)
- MDGA2 (MAM domain containing glycosylphosphatidylinositol anchor 2)
- ZBTB20 (zinc finger and BTB domain containing 20)
- MAGI2 (membrane associated guanylate kinase, WW and PDZ domain containing 2)
- PHF14 (PHD finger protein 14)
- RPS8 (ribosomal protein S8)
- SREBF2 (sterol regulatory element binding transcription factor 2)
- PITPNC1 (phosphatidylinositol transfer protein cytoplasmic 1)
- ZNF638 (zinc finger protein 638)
- FMNL2 (formin like 2)
- JMJD1C (jumonji domain containing 1C)
- MMP12 (matrix metallopeptidase 12)
- SQSTM1 (sequestosome 1)
- FOXP1 (forkhead box P1)
- BNIP3L (BCL2 interacting protein 3 like)
- BACE2 (beta-secretase 2)
- SET (SET nuclear proto-oncogene)
- CADM1 (cell adhesion molecule 1)
- FLNB (filamin B)
- SIPA1L1 (signal induced proliferation associated 1 like 1)
- B2M (beta-2-microglobulin)
- PRKCE (protein kinase C epsilon)
- NSUN6 (NOP2/Sun RNA methyltransferase 6)
- SMYD3 (SET and MYND domain containing 3)
- AKAP9 (A-kinase anchoring protein 9)
- KTN1 (kinectin 1)
- MSI2 (musashi RNA binding protein 2)
- TENM3 (teneurin transmembrane protein 3)
- ITPR1 (inositol 1,4,5-trisphosphate receptor type 1)
- ASPH (aspartate beta-hydroxylase)
- HSP90AB1 (heat shock protein 90 alpha family class B member 1)
- ARFGEF3 (ARFGEF family member 3)
- NAV2 (neuron navigator 2)
- RPL37A (ribosomal protein L37a)
- FNIP1 (folliculin interacting protein 1)
- RPL14 (ribosomal protein L14)
- YEATS2 (YEATS domain containing 2)
- SMG1 (SMG1 nonsense mediated mRNA decay associated PI3K related kinase)
- TAS2R14 (taste 2 receptor member 14)
- AFF3 (ALF transcription elongation factor 3)
- ST3GAL1 (ST3 beta-galactoside alpha-2,3-sialyltransferase 1)
- NFE2L1 (NFE2 like bZIP transcription factor 1)
- MAP2K1 (mitogen-activated protein kinase kinase 1)
- EXOC4 (exocyst complex component 4)
- ZCCHC7 (zinc finger CCHC-type containing 7)
- DST (dystonin)
- TAF15 (TATA-box binding protein associated factor 15)
- TMEM51 (transmembrane protein 51)
- SOX5 (SRY-box transcription factor 5)
- SBF2 (SET binding factor 2)
- RPS17 (ribosomal protein S17)
- FGGY (FGGY carbohydrate kinase domain containing)
- MFGE8 (milk fat globule EGF and factor V/VIII domain containing)
- ADAM10 (ADAM metallopeptidase domain 10)
- ZNF292 (zinc finger protein 292)
- UACA (uveal autoantigen with coiled-coil domains and ankyrin repeats)
- PLOD2 (procollagen-lysine,2-oxoglutarate 5-dioxygenase 2)
- BABAM2 (BRISC and BRCA1 A complex member 2)
- C1orf21 (chromosome 1 open reading frame 21)
- ATRX (ATRX chromatin remodeler)
- GOLGB1 (golgin B1)
- IFI6 (interferon alpha inducible protein 6)
- FAM219A (family with sequence similarity 219 member A)
- ULK4 (unc-51 like kinase 4)
- CALD1 (caldesmon 1)
- NRDC (nardilysin convertase)
- AGTPBP1 (ATP/GTP binding carboxypeptidase 1)
- POLR2F (RNA polymerase II, I and III subunit F)
- LITAF (lipopolysaccharide induced TNF factor)
- RPS13 (ribosomal protein S13)
- CHD9 (chromodomain helicase DNA binding protein 9)
- EPN2 (epsin 2)
- DCAF7 (DDB1 and CUL4 associated factor 7)
- CNKSR3 (CNKSR family member 3)
- IGF1R (insulin like growth factor 1 receptor)
- ENO2 (enolase 2)

Decreased expression (100):
HSPA5, FN1, GAPDH, GARS1, HNRNPA2B1, ANKRD28, FRMD5, SERPINE2, NAMPT, TXNRD1, HSP90AA1, EIF1, YWHAZ, MAP1LC3B, CXCL8, TSC22D2, HSP90B1, TKT, SPAG9, NEDD4L, ARL6IP1, ANXA2, QKI, MBNL1, RAD21,
ST13, MORF4L2, ERO1A, ZNF697, CLINT1, RPL35A, RPL23, CTNNB1, MATR3, TPT1, DDX5, FRMD4A, CCND1, LOC112694756, STAT1, TAX1BP1, IGF2BP2, EXT1, TENM1, TNNC1, ZFAND3, CTNNA1, RAB1A, ANKRD1, NUCKS1,
UBR4, ELL2, TFPI2, VDAC1, WWTR1, CD44, ADAM17, TM4SF1, UBC, NAA50, ANLN, ACTG1, WAC, RNF213, LRRFIP2, PPP2CA, CLTC, PDIA3, ZFAND6, ANKRD11, INPP4B, ICAM1, HCN1, TEAD1, SOD2,
OLA1, KDM3A, USP3, FTL, VMP1, ZC3H15, AFF4, XRN2, G3BP1, USP9X, TBL1XR1, TRIO, ABI1, SLC7A11, CSDE1, RPS4X, IFIH1, SFTPA2, RPLP0, RAB7A, SH3KBP1, LGALS1, ALCAM, KLF6, MYL12B

Gene set: Pentamidine (isethionate)_SK-MEL-2
Pentamidine (isethionate) perturbation in SK-MEL-2 cell line (Tahoe Therapeutics)
